Gene set: CRCGN014_HEPG2_24H:I17
Species: Homo sapiens
Database: Harmonizome dataset Carcinogenome Chemical Perturbation Carcinogenicity Signatures
Description: 2-methyl-4-oxo-3-(2-propynyl)-2-cyclopenten-1-yl 2,2-dimethyl-3-(2-methyl-1-propenyl)cyclopropanecarboxylate 21.18 um perturbation at 24 h in HEPG2 (Carcinogenome)
Set type: small molecule perturbation
Association: gene-small molecule perturbation associations by differential expression of gene following small molecule perturbation
Measurement: gene expression by L1000 assay

Increased expression (14):
- ABCC5 (ATP binding cassette subfamily C member 5)
- CNPY3 (canopy FGF signaling regulator 3)
- LCN2 (lipocalin 2)
- CARMIL1 (capping protein regulator and myosin 1 linker 1)
- PPARG (peroxisome proliferator activated receptor gamma)
- MAP7 (microtubule associated protein 7)
- GLRX (glutaredoxin)
- NOSIP (nitric oxide synthase interacting protein)
- CCP110 (centriolar coiled-coil protein 110)
- INPP1 (inositol polyphosphate-1-phosphatase)
- GRB10 (growth factor receptor bound protein 10)
- STK10 (serine/threonine kinase 10)
- CERK (ceramide kinase)
- TXNRD1 (thioredoxin reductase 1)

Decreased expression (20):
- IARS2 (isoleucyl-tRNA synthetase 2, mitochondrial)
- CDC25B (cell division cycle 25B)
- CCNB2 (cyclin B2)
- ZNF586 (zinc finger protein 586)
- ST6GALNAC2 (ST6 N-acetylgalactosaminide alpha-2,6-sialyltransferase 2)
- ABL1 (ABL proto-oncogene 1, non-receptor tyrosine kinase)
- PKIG (cAMP-dependent protein kinase inhibitor gamma)
- LDHD (lactate dehydrogenase D)
- FGFR4 (fibroblast growth factor receptor 4)
- PCCB (propionyl-CoA carboxylase subunit beta)
- SLC7A5 (solute carrier family 7 member 5)
- PCNA (proliferating cell nuclear antigen)
- EIF5 (eukaryotic translation initiation factor 5)
- PECR (peroxisomal trans-2-enoyl-CoA reductase)
- DDX3Y (DEAD-box helicase 3 Y-linked)
- DERA (deoxyribose-phosphate aldolase)
- PSRC1 (proline and serine rich coiled-coil 1)
- NRIP1 (nuclear receptor interacting protein 1)
- PSMD10 (proteasome 26S subunit, non-ATPase 10)
- TOP2A (DNA topoisomerase II alpha)
